Organism: Homo sapiens
Source: Harmonizome dataset CMAP Signatures of Differentially Expressed Genes for Small Molecules
Set type: small molecule perturbation
Association: gene-small molecule associations by differential expression of gene following small molecule perturbation
Measurement: gene expression by microarray

Increased expression (99):
- ALDH4A1 (aldehyde dehydrogenase 4 family member A1)
- AP5Z1 (adaptor related protein complex 5 subunit zeta 1)
- ARL4D (ARF like GTPase 4D)
- ARR3 (arrestin 3)
- ARTN (artemin)
- BATF3 (basic leucine zipper ATF-like transcription factor 3)
- BCORL1 (BCL6 corepressor like 1)
- BMP1 (bone morphogenetic protein 1)
- BRD3OS (BRD3 opposite strand)
- BTRC (beta-transducin repeat containing E3 ubiquitin protein ligase)
- CACNG4 (calcium voltage-gated channel auxiliary subunit gamma 4)
- CCDC40 (coiled-coil domain 40 molecular ruler complex subunit)
- CCNG2 (cyclin G2)
- CCNJ (cyclin J)
- CDK3 (cyclin dependent kinase 3)
- CLCN6 (Cl-/H+ antiporter 6)
- CORO2A (coronin 2A)
- CTNS (cystinosin, lysosomal cystine transporter)
- CTSK (cathepsin K)
- DAPK3 (death associated protein kinase 3)
- DHODH (dihydroorotate dehydrogenase (quinone))
- DHX9 (DExH-box helicase 9)
- EHD3 (EH domain containing 3)
- EVI5 (ecotropic viral integration site 5)
- EYA3 (EYA transcriptional coactivator and phosphatase 3)
- FAF2 (Fas associated factor family member 2)
- FCF1 (FCF1 rRNA-processing protein)
- FGF1 (fibroblast growth factor 1)
- FOSL2 (FOS like 2, AP-1 transcription factor subunit)
- FZD8 (frizzled class receptor 8)
- GGA2 (golgi associated, gamma adaptin ear containing, ARF binding protein 2)
- GNS (glucosamine (N-acetyl)-6-sulfatase)
- GPR137 (G protein-coupled receptor 137)
- GRK2 (G protein-coupled receptor kinase 2)
- GTF3C5 (general transcription factor IIIC subunit 5)
- H2AC14 (H2A clustered histone 14)
- H3C2 (H3 clustered histone 2)
- HOMER3 (homer scaffold protein 3)
- HOXB5 (homeobox B5)
- HTATSF1 (HIV-1 Tat specific factor 1)
- IPO8 (importin 8)
- IQCE (IQ motif containing E)
- KCTD13 (potassium channel tetramerization domain containing 13)
- KHK (ketohexokinase)
- LARGE1 (LARGE xylosyl- and glucuronyltransferase 1)
- LARP4B (La ribonucleoprotein 4B)
- MBTD1 (mbt domain containing 1)
- MCC (MCC regulator of Wnt signaling pathway)
- MMP14 (matrix metallopeptidase 14)
- MOCS1 (molybdenum cofactor synthesis 1)
- MTA1 (metastasis associated 1)
- MYL4 (myosin light chain 4)
- NFKB2 (nuclear factor kappa B subunit 2)
- NIBAN1 (niban apoptosis regulator 1)
- NPR3 (natriuretic peptide receptor 3)
- OGFOD2 (2-oxoglutarate and iron dependent oxygenase domain containing 2)
- OR7E47P (olfactory receptor family 7 subfamily E member 47 pseudogene)
- PAIP2B (poly(A) binding protein interacting protein 2B)
- PAX2 (paired box 2)
- PLXND1 (plexin D1)
- PPP1R9A (protein phosphatase 1 regulatory subunit 9A)
- PROC (protein C, inactivator of coagulation factors Va and VIIIa)
- PTCH1 (patched 1)
- PTPRF (protein tyrosine phosphatase receptor type F)
- RAB17 (RAB17, member RAS oncogene family)
- RNF126 (ring finger protein 126)
- ROR1 (ROR family WNT receptor 1)
- RPL23AP32 (ribosomal protein L23a pseudogene 32)
- RTEL1 (regulator of telomere elongation helicase 1)
- SERHL2 (serine hydrolase like 2)
- SH3GLB2 (SH3 domain containing GRB2 like, endophilin B2)
- SIKE1 (suppressor of IKBKE 1)
- SLC16A1 (solute carrier family 16 member 1)
- SLC4A4 (solute carrier family 4 member 4)
- SMAD5 (SMAD family member 5)
- SMARCA4 (SWI/SNF related BAF chromatin remodeling complex subunit ATPase 4)
- SMC1A (structural maintenance of chromosomes 1A)
- SMG1 (SMG1 nonsense mediated mRNA decay associated PI3K related kinase)
- SMPD2 (sphingomyelin phosphodiesterase 2)
- SP100 (SP100 nuclear body protein)
- SPATS2L (spermatogenesis associated serine rich 2 like)
- ST6GAL1 (ST6 beta-galactoside alpha-2,6-sialyltransferase 1)
- SUZ12P1 (SUZ12 pseudogene 1)
- TENM4 (teneurin transmembrane protein 4)
- TEX261 (testis expressed 261)
- TLE4 (TLE family member 4, transcriptional corepressor)
- TM2D1 (TM2 domain containing 1)
- TMEM53 (transmembrane protein 53)
- TPR (translocated promoter region, nuclear basket protein)
- TRIM29 (tripartite motif containing 29)
- TRMT9B (tRNA methyltransferase 9B (putative))
- TSPAN9 (tetraspanin 9)
- WIPF1 (WAS/WASL interacting protein family member 1)
- ZBTB20 (zinc finger and BTB domain containing 20)
- ZNF117 (zinc finger protein 117)
- ZNF230 (zinc finger protein 230)
- ZNF500 (zinc finger protein 500)
- ZNF552 (zinc finger protein 552)
- ZNF710 (zinc finger protein 710)

Decreased expression (98):
SYTL2, CIRSR, WDR91, GMIP, SEC61A2, ZNF426, SDC3, AP4M1, AAAS, CBX7, ZNF767P, KIAA1549L, ZW10, RBM14, CLCN5, USP5, EDC3, SLC39A7, ETAA1, ZNF415, ARMC6, FAM53B, SEC14L2, PC, REPS2,
SETD6, TRPM4, GUSBP3, BAK1, ZNF408, PPBP, METTL25B, NDUFAF3, XBP1, GATAD2A, SLC12A6, ANG, PLA2G4A, PDZK1, PIM2, SGF29, GNAZ, ASTE1, IL17RA, ZNF324, SCAMP2, ME3, SERTAD3, ITGB2, SLC27A3,
ZNF8, YJU2, DHX38, GTF3C3, SETMAR, TTLL7, ERF, FKBPL, TINAGL1, KRT8P12, ZKSCAN3, PSAT1, ACTR3B, PIK3CA, TEAD3, TESK1, RUSC2, KBTBD11, MGRN1, POLR1B, ANKRD40, PACSIN3, MATCAP2, DTWD1, BRIP1,
ZNF350, SUGCT, MAMLD1, SLC41A3, BCAS4, GLT8D2, FPGS, RGS19, SNPH, TRAF6, CLIP4, ESM1, EGF, TMEM187, RCAN3, SIX1, CHAC1, RMND1, XPNPEP3, FBXL15, H2BC11, B4GALT2, ZBED1

Set: clindamycin-2057
